Gene list: BRD-K37687095_AZD-8330_MCF10A_3_h_3.33_um
Species: Homo sapiens
Database: Harmonizome dataset LINCS L1000 CMAP Signatures of Differentially Expressed Genes for Small Molecules
Set type: small molecule perturbation
Association: gene-small molecule associations by differential expression of gene following small molecule perturbation
Measurement: gene expression by L1000 assay

Increased expression (25):
ABAT KIF14 SELENOP SERPINA1 MTSS1 CNOT4 1060P11.3 TLE4 TCTN1 BLNK HLA-DQA1 TGFBI SLC27A2 PEX11A H1-2 PAPSS2 STOM NAT1 RGS2 NPR3 TNFSF10 ABHD4 MAN1A1 TSC22D3 SERPINA3

Decreased expression (82):
- ACTA2 (actin alpha 2, smooth muscle)
- ACTG2 (actin gamma 2, smooth muscle)
- ACTN1 (actinin alpha 1)
- AKAP12 (A-kinase anchoring protein 12)
- AQP3 (aquaporin 3 (Gill blood group))
- ARL4C (ARF like GTPase 4C)
- CCL20 (C-C motif chemokine ligand 20)
- CCND1 (cyclin D1)
- CDC42EP3 (CDC42 effector protein 3)
- CEACAM6 (CEA cell adhesion molecule 6)
- CNN1 (calponin 1)
- COL1A2 (collagen type I alpha 2 chain)
- COL3A1 (collagen type III alpha 1 chain)
- COL6A3 (collagen type VI alpha 3 chain)
- CSGALNACT1 (chondroitin sulfate N-acetylgalactosaminyltransferase 1)
- DCBLD2 (discoidin, CUB and LCCL domain containing 2)
- DES (desmin)
- DKK1 (dickkopf Wnt signaling pathway inhibitor 1)
- DUSP4 (dual specificity phosphatase 4)
- DUSP5 (dual specificity phosphatase 5)
- DUSP6 (dual specificity phosphatase 6)
- EGR1 (early growth response 1)
- EIF5 (eukaryotic translation initiation factor 5)
- ELK3 (ETS transcription factor ELK3)
- EMP1 (epithelial membrane protein 1)
- EPHA2 (EPH receptor A2)
- EREG (epiregulin)
- ETV5 (ETS variant transcription factor 5)
- F2RL1 (F2R like trypsin receptor 1)
- FABP5 (fatty acid binding protein 5)
- FOSL1 (FOS like 1, AP-1 transcription factor subunit)
- GNA15 (G protein subunit alpha 15)
- GTF3A (general transcription factor IIIA)
- HBEGF (heparin binding EGF like growth factor)
- HES1 (hes family bHLH transcription factor 1)
- HMGA1 (high mobility group AT-hook 1)
- HMGA2 (high mobility group AT-hook 2)
- IER3 (immediate early response 3)
- ITGA6 (integrin subunit alpha 6)
- JAG1 (jagged canonical Notch ligand 1)
- LRRC17 (leucine rich repeat containing 17)
- LTF (lactotransferrin)
- MAFF (MAF bZIP transcription factor F)
- MMD (monocyte to macrophage differentiation associated)
- MYC (MYC proto-oncogene, bHLH transcription factor)
- MYH11 (myosin heavy chain 11)
- MYLK (myosin light chain kinase)
- NET1 (neuroepithelial cell transforming 1)
- NT5E (5'-nucleotidase ecto)
- PDGFRA (platelet derived growth factor receptor alpha)
- PHLDA1 (pleckstrin homology like domain family A member 1)
- PHLDA2 (pleckstrin homology like domain family A member 2)
- PITPNC1 (phosphatidylinositol transfer protein cytoplasmic 1)
- PLAT (plasminogen activator, tissue type)
- PLN (phospholamban)
- POLR2I (RNA polymerase II subunit I)
- POSTN (periostin)
- PRSS3 (serine protease 3)
- RBPJ (recombination signal binding protein for immunoglobulin kappa J region)
- RGS4 (regulator of G protein signaling 4)
- SDC4 (syndecan 4)
- SERPINB2 (serpin family B member 2)
- SLC26A2 (solute carrier family 26 member 2)
- SLCO4A1 (solute carrier organic anion transporter family member 4A1)
- SLPI (secretory leukocyte peptidase inhibitor)
- SNAP25 (synaptosome associated protein 25)
- SOX11 (SRY-box transcription factor 11)
- SOX9 (SRY-box transcription factor 9)
- SPAG4 (sperm associated antigen 4)
- SPRY1 (sprouty RTK signaling antagonist 1)
- SPRY2 (sprouty RTK signaling antagonist 2)
- SPRY4 (sprouty RTK signaling antagonist 4)
- STC1 (stanniocalcin 1)
- STX1A (syntaxin 1A)
- TACSTD2 (tumor associated calcium signal transducer 2)
- TGFA (transforming growth factor alpha)
- TM4SF1 (transmembrane 4 L six family member 1)
- TSC22D1 (TSC22 domain family member 1)
- VEGFA (vascular endothelial growth factor A)
- WFDC2 (WAP four-disulfide core domain 2)
- WWTR1 (WW domain containing transcription regulator 1)
- ZEB1 (zinc finger E-box binding homeobox 1)
